# Malotilate_NCI-H2122

Organism: Homo sapiens
Source: Harmonizome dataset Tahoe Therapeutics Tahoe 100M Perturbation Atlas
Set type: drug perturbation
Association: gene-drug perturbation associations by differential expression of gene following drug perturbation
Measurement: gene expression by RNA-seq

Malotilate perturbation in NCI-H2122 cell line (Tahoe Therapeutics)

Increased expression (100):
PDE4D, HSP90B1, PDE10A, SAMD4A, PITPNC1, SLC38A1, MAML2, KTN1, TXNRD1, ANKIB1, CD55, TBC1D22A, NALF1, ATOSA, UBE2H, PATJ, USP34, RPL38, DLG1, DOCK5, ZMYND8, AGAP1, SON, ITGB1, ADAM10,
SLC2A3, ALG13, BMPR2, TBC1D5, FLNB, RPL26, ARHGEF12, TMSB4X, SERPINE1, IGFBP3, AHNAK, BACE2, ATP2C2, ZNF721, SIPA1L3, EGFR, NACA, PRKCA, PLEC, MACF1, AK1, PRKCSH, STK24, DSTN, RAB2A,
TOP2A, ZBTB20, BTBD9, EHBP1, RPS24, YWHAE, DCBLD2, RPL34, HNRNPK, OSMR, ZNF407, ARID1B, MYOF, FNBP1, SREBF2, ANKRD12, ANKRD11, RPS27A, VPS41, TRIP12, PRPF40A, ERRFI1, ARIH1, CSDE1, APLP2,
EXT1, RPS12, ATP11A, TMEM87A, LOC112694756, TPI1, FNBP1L, NSD1, KYNU, LPGAT1, WDR45B, GCC2, VPS72, EEF2, KDM4C, ITPR1, SEMA3C, SLC38A2, CD2AP, RPS13, NEMF, PARD3, ARL6IP1, RPL19, MAML1

Decreased expression (100):
- PABPC1 (poly(A) binding protein cytoplasmic 1)
- MAP4K4 (mitogen-activated protein kinase kinase kinase kinase 4)
- ZC3HAV1 (zinc finger CCCH-type containing, antiviral 1)
- NAMPT (nicotinamide phosphoribosyltransferase)
- FN1 (fibronectin 1)
- EPS8 (EGFR pathway substrate 8, signaling adaptor)
- HSPA5 (heat shock protein family A (Hsp70) member 5)
- IFIH1 (interferon induced with helicase C domain 1)
- MDM2 (MDM2 proto-oncogene)
- SPAG9 (sperm associated antigen 9)
- CD109 (CD109 molecule)
- SPARC (secreted protein acidic and cysteine rich)
- PTMA (prothymosin alpha)
- BTAF1 (B-TFIID TATA-box binding protein associated factor 1)
- PGK1 (phosphoglycerate kinase 1)
- RNF145 (ring finger protein 145)
- RYBP (RING1 and YY1 binding protein)
- B2M (beta-2-microglobulin)
- NDRG1 (N-myc downstream regulated 1)
- UBE2B (ubiquitin conjugating enzyme E2 B)
- BHLHE40 (basic helix-loop-helix family member e40)
- NEDD4L (NEDD4 like E3 ubiquitin protein ligase)
- ITPRID2 (ITPR interacting domain containing 2)
- TFG (trafficking from ER to golgi regulator)
- HBP1 (HMG-box transcription factor 1)
- STK17A (serine/threonine kinase 17a)
- RSAD2 (radical S-adenosyl methionine domain containing 2)
- YBX3 (Y-box binding protein 3)
- ACSL3 (acyl-CoA synthetase long chain family member 3)
- FMN1 (formin 1)
- NFKBIZ (NFKB inhibitor zeta)
- SEC31A (SEC31 homolog A, COPII component)
- RNF24 (ring finger protein 24)
- FNDC3A (fibronectin type III domain containing 3A)
- PAPOLA (poly(A) polymerase alpha)
- REV3L (REV3 like, DNA directed polymerase zeta catalytic subunit)
- UBE2G1 (ubiquitin conjugating enzyme E2 G1)
- S100A6 (S100 calcium binding protein A6)
- KDM5B (lysine demethylase 5B)
- TAX1BP1 (Tax1 binding protein 1)
- KMT2E (lysine methyltransferase 2E (inactive))
- ARID4B (AT-rich interaction domain 4B)
- NKTR (natural killer cell triggering receptor)
- RIGI (RNA sensor RIG-I)
- KDM3A (lysine demethylase 3A)
- SEPTIN7 (septin 7)
- TANC1 (tetratricopeptide repeat, ankyrin repeat and coiled-coil containing 1)
- PNPLA8 (patatin like domain 8, phospholipase A2)
- HIF1A (hypoxia inducible factor 1 subunit alpha)
- ACVR1 (activin A receptor type 1)
- CNOT4 (CCR4-NOT transcription complex subunit 4)
- PTP4A2 (protein tyrosine phosphatase 4A2)
- CXCL8 (C-X-C motif chemokine ligand 8)
- CAPZA1 (capping actin protein of muscle Z-line subunit alpha 1)
- HILPDA (hypoxia inducible lipid droplet associated)
- ATP11B (ATPase phospholipid transporting 11B (putative))
- MMAB (metabolism of cobalamin associated B)
- PSMD14 (proteasome 26S subunit, non-ATPase 14)
- SREK1 (splicing regulatory glutamic acid and lysine rich protein 1)
- FXR1 (FMR1 autosomal homolog 1)
- PRRC2C (proline rich coiled-coil 2C)
- ZFP36L1 (ZFP36 like 1 zinc finger CCCH-type)
- YEATS2 (YEATS domain containing 2)
- PPP1R15A (protein phosphatase 1 regulatory subunit 15A)
- VIM (vimentin)
- TMSB10 (thymosin beta 10)
- PPP2R2A (protein phosphatase 2 regulatory subunit Balpha)
- ARPC2 (actin related protein 2/3 complex subunit 2)
- MAL2 (mal, T cell differentiation protein 2)
- ROBO1 (roundabout guidance receptor 1)
- RB1CC1 (RB1 inducible coiled-coil 1)
- AUTS2 (activator of transcription and developmental regulator AUTS2)
- RHEB (Ras homolog, mTORC1 binding)
- AHR (aryl hydrocarbon receptor)
- ANK2 (ankyrin 2)
- FOXP1 (forkhead box P1)
- MATR3 (matrin 3)
- WDFY2 (WD repeat and FYVE domain containing 2)
- AFF4 (ALF transcription elongation factor 4)
- RERE (arginine-glutamic acid dipeptide repeats)
- MAP4K5 (mitogen-activated protein kinase kinase kinase kinase 5)
- RICTOR (RPTOR independent companion of MTOR complex 2)
- CELF1 (CUGBP Elav-like family member 1)
- MKLN1 (muskelin 1)
- PDE8A (phosphodiesterase 8A)
- PUM1 (pumilio RNA binding family member 1)
- LTN1 (listerin E3 ubiquitin protein ligase 1)
- CYRIB (CYFIP related Rac1 interactor B)
- PTBP3 (polypyrimidine tract binding protein 3)
- NR3C1 (nuclear receptor subfamily 3 group C member 1)
- CCNI (cyclin I)
- RPS5 (ribosomal protein S5)
- HM13 (histocompatibility minor 13)
- POTEF (POTE ankyrin domain family member F)
- PSME4 (proteasome activator subunit 4)
- MCTP1 (multiple C2 and transmembrane domain containing 1)
- DIS3 (DIS3 exosome endoribonuclease and 3'-5' exoribonuclease)
- HELZ (helicase with zinc finger)
- CHORDC1 (cysteine and histidine rich domain containing 1)
- PTPRJ (protein tyrosine phosphatase receptor type J)
